Gene list: CPC005 MCF7 6H-ipratropium bromide-10.0
Species: Homo sapiens
Database: Enrichr library LINCS L1000 Chem Pert
Set type: genes differentially expressed after treatment with a drug or compound
Resource: https://clue.io/

Up-regulated or higher (22):
ADCY2, AIF1, APOA1, ARHGAP25, C6orf62, CASP10, CD68, CHERP, CST6, DCAF6, DCUN1D4, DNAJC4, FBXO38, GHRHR, HADHA, HES1, NMT1, NRG1, NRSN2, PCCB, PIK3C3, PPIG

Down-regulated or lower (24):
BCKDHB BRD3OS DEFB1 DKK3 FBXO21 HTR5A IGF1R IL16 IPPK KAT7 KHDRBS3 KLHL27 MARS1 NPEPL1 NR0B1 NR0B2 NRXN2 PGAM1 PLA2G2E PRY REEP4 RPA1 RREB1 ZNF365
